Organism: Mus musculus
Source: Enrichr library RNAseq Automatic GEO Signatures Mouse
Set type: genes differentially expressed between conditions of a GEO RNA-seq study

Up-regulated or higher (250):
1700020L24Rik, 1810065E05Rik, 6430548M08Rik, 9130230L23Rik, Abca1, Abcc4, Abcc5, Abcg1, Abhd4, Acaca, Acacb, Acot1, Acot2, Acsl3, Adora2a, Aifm2, Akr1b8, Alas1, Alcam, Aldh3a1, Ang, Angptl4, Ank3, Anxa5, Apobec1,
Arhgap18, Arhgap31, Arhgef18, Arhgef7, Ate1, Atp11a, Atp2b1, Bcl2l1, Bin1, C130074G19Rik, Calcb, Capn13, Cavin2, Cbr3, Ccn2, Cdc25a, Cdcp1, Cdx2, Ceacam1, Cgnl1, Chd3, Chmp7, Chst11, Cidec, Cldn23,
Clint1, Col18a1, Cpm, Cpt1a, Cpt2, Creb3, Crlf2, Ctsh, Ctsl, Cxcl10, Cym, Dgat2, Dgkd, Dnajb2, Dnmbp, Dop1b, Dst, Dusp1, Dusp5, Dusp6, Elf3, Eml2, Entpd8, Ermp1, Errfi1,
Esd, Ethe1, Ets2, Eva1b, Fam107b, Fam43a, Fbxl18, Fbxl19, Fbxo32, Fgd3, Fgf15, Flywch1, Frmd4b, Ftl1, Fut4, Fyb2, Fzd7, Gadd45a, Galnt4, Gclm, Gdf15, Ggta1, Gkn3, Glul, Gngt2,
Gpr160, Gpr39, Gprc5b, Gsdmc4, Haghl, Hilpda, Hmgcs2, Hsdl2, Hspa1a, Hycc1, Iba57, Ier5, Igf2r, Il1rn, Il33, Irf1, Ivl, Jun, Kctd5, Kdm3b, Kif13b, Kif1b, Kifc3, Klf11, Lbh,
Leng9, Lgals3, Lpar1, Lrfn3, Lrrc8d, Ltbp3, Ly6g, Maged2, Meis3, Mfhas1, Mgat4b, Mid1ip1, Mlkl, Mmp15, Morc4, Mrps6, Mtmr6, Muc4, Myzap, Naip1, Nbeal2, Nectin2, Nfe2l2, Nfkbia, Nipal3,
Nol4l, Nqo1, Nr1h4, Nt5e, Oasl1, Paqr7, Parm1, Parp8, Pcdh1, Pcyt1a, Pdk4, Pgd, Phf1, Pitpnm1, Pkn1, Plat, Plekhd1, Plekhg1, Plin2, Porcn, Ppcs, Ppef1, Ppp1r18, Ppp2r2d, Ppp2r5b,
Prkcd, Prmt2ip, Proser2, Ptger1, Qsox1, Rap1gap, Rasl11b, Rgma, Rit1, Rnase4, Rnasel, Rnf186, Rpia, Rtp4, Sack1e, Scarb2, Scd2, Sema6b, Sgk2, Slc25a4, Slc26a9, Slc2a1, Slc4a4, Slc8b1, Slfn10,
Slfn2, Sowahb, Sprr2a2, Sptlc2, Sptssb, Sqstm1, Srebf1, Srxn1, Stk25, Stoml1, Stra6, Syk, Tbl1xr1, Tc2n, Tdrd7, Tdrp, Tgm2, Tjp3, Tlr2, Tmco4, Tmem125, Tmem140, Tmem181b-ps, Tmprss2, Tmtc2,
Tnfaip2, Tnfrsf10b, Tnfsf13b, Tox3, Trim14, Trim15, Trim21, Trim25, Trim26, Trim40, Trpm6, Tsc22d1, Tsku, Ttc9, Ube2f, Upk1b, Usp12, Utp14b, Vnn1, Wnk4, Wwc1, Zfp219, Zfp513, Zfp687, Zscan2

Down-regulated or lower (250):
Usp39, Msmo1, Ccne2, Adi1, Tgs1, Ppp5c, Mat2a, Ccnh, Mettl16, Itpripl1, Wdr12, Prmt3, Fam98a, Sinhcaf, Tlcd1, Vsig1, Eif2b1, Fastkd3, Umps, Nip7, Ivns1abp, Sh3tc2, Haus2, Farsb, Shf,
Wdr3, Mrpl47, Ftsj3, Cmah, Utp15, Hspbap1, Chek1, Nop58, Runx2, Carnmt1, Fgfbp1, Ddx18, Noa1, Cdca7, Obi1, Abraxas1, Prps1, Cav2, Cdv3, Trmt10c, Ccne1, Myb, Tmem97, Wipf1, Noc2l,
Lgals2, Mmgt1, Cav1, Snu13, Cnih4, Pkp1, Cd59b, Uck2, Cnbp, Wdr43, Odc1, Glud1, Slc25a12, Ubash3b, Slc29a2, Nop56, Cdx1, Lipt1, Ptgs1, Ctps1, Polr1b, Slc1a5, Srm, Sqle, Gatc,
Myc, Sh2d4a, Gart, Ppat, Lhpp, Strap, Idi1, C4bp, Utp4, Psat1, Tomm20, Polr3g, Ppp1r7, Tmem266, Dkc1, Pkdcc, Hus1, Slc29a1, Slc12a2, Prps2, Mtpap, Pcdhac2, Slc25a48, GM28048, Bzw2,
Ephb4, Fsaf1, Sumo2, Gvin5, Nek6, Naf1, Tmem165, Rsl24d1, Syde2, Dcun1d3, Inip, Camk1d, Pwp2, Dpy19l1, Shmt1, Sir2l1, Ehf, Eml4, Gcat, Mthfd2, Ppif, Pla2g2d, Faap24, Gnpnat1, Amd1,
Gm9797, Ung, Fam185a, Zfp280c, Ppp1cc, Ddx21, Kyat3, Mrps2, Wdr76, Nvl, Tgm1, Nrarp, Axin2, Dbt, Arhgap44, Eif2a, Ptcd2, Ppp2r3a, Wdr5, Adarb2, Noc3l, Fst, Spout1, Ndufaf4, Clmn,
Polr1e, Nolc1, Dsg3, Eif4e, Hnrnpf, Trp53rkb, mt-Nd3, Kcne3, Ahr, Matn2, Wdr77, Synpo2l, Mbnl1, Atp2b4, Erln, Calm2, Gpd1l, Rrp1b, Gan, Pes1, Mbip, Zmynd19, Nop16, Prmt5, Atad5,
Pgam5, Wdr75, Podxl, Pcmt1, Fdft1, Gvin-ps3, Gtpbp10, Fam81a, Zfp367, Socs5, Nup155, Osgepl1, Psme3, Prrg1, Mucl3, Tigit, Pdp1, Dna2, Gls, Paics, Gnl3, Exosc7, Bcat2, Celsr1, Hpse,
Tmem131l, Oat, Zfp770, Fxr1, Xpot, Nol9, Lcp1, Usp16, Il1rap, Aatf, Gm9531, Rpp38, Alg6, Oaz1-ps, Rpl7l1, Bsn, Dtl, Ikzf5, Gimd1, Lgr4, Cep68, Cnot9, Nsun2, Naca, Gvin1,
Apex1, Zpr1, Ttc9c, Dnaaf2, Rabggtb, Rbp7, Ttr, Nr2f2, Lypd6b, Stard7, Nol8, Fgfr3, Nop2, Pus3, Twnk, B4galnt4, Hspe1, Pcolce2, Krt23, Orc3, Pus7, Ctnnal1, Mettl13, Skp2, Urb2

Set: Regenerative Landscape Organoids Bulk GSE134755 3
Study: GSE134755
